Gene list: HIF1A MUT MOUSE GSE1321 CREEDSID GENE 791
Species: Mus musculus
Database: Enrichr library TF Perturbations Followed by Expression
Study: GSE1321
Set type: genes differentially expressed after knockdown, knockout, mutation or overexpression of the named gene
Resource: http://www.ncbi.nlm.nih.gov/geo/

Up-regulated or higher (438):
Npc2, Pla2g12a, Tpp1, Sqle, Tmem167, Mrpl52, Ebp, Fga, Psmd14, Ywhaq, Ndrg2, Ubl5, Sec61a1, Hgd, Nudt19, Txndc17, Taldo1, Rab11a, Cltc, Smad4, Laptm4a, Anxa1, Coa3, Reep6, Actr2,
Ppa1, Gclm, Eif6, Ptp4a1, Aldh1a1, Cox7a2, B2m, Aldh9a1, Ddc, Ccni, Psmb1, Btf3, Atp5f1a, Cct8, Cmpk1, Cox7a2l, Yipf1, Lasp1, Rps26, Nek7, Psmd4, Chchd10, Mtpn, Ndfip1, Manf,
Atp6v1c1, Wdr1, Ugp2, Morf4l2, Eif4ebp1, Tubb2a, C4a, Pgrmc1, Tmod3, Pdcd5, Aadac, Psmb5, Vmp1, Cdc42, Pja1, Cyb5r3, Eif3k, Ssu72, Pzp2, Dld, Gstk1, Psma6, Kng1, Itih4, Plk3,
Cyp1a2, Sdc4, G6pc1, Itih2, Hk1, Ahnak, Ndufb5, Rpl23a, Slc38a4, Sgk1, Pcbp1, Rtn4, Psma3, Tmem176b, Tmem160, Fam162a, Chmp4b, B4galt1, Glmp, Naca, Selenos, Rcl1, Ostc, Flnb, Nisch,
Gstz1, Rpl7, Selenot, Hif1a, Eif4a2, Orm2, Ndufs6, Fgg, Plac8, Rpl3, H6pd, Spcs2, Taf10, Smoc1, Cd81, Rdx, Rab9, Tubb6, Zwint, Cd14, Psmd6, Lats2, Abcc3, Eif3d, Gclc,
Psma2, Itgb1, Ndufa2, Ranbp1, Slc2a2, Skp1, Cct5, Nnmt, Dstn, Id2, Gnpnat1, Psmb7, Glrx3, Tuft1, Arl6ip1, Elovl5, Fkbp9, Acaa2, Alas1, Dpm3, Rpl10a, Septin2, Txndc9, Retreg1, Tex261,
Krtcap2, Cers2, Acot9, Adh5, Kdelr3, Sypl1, Plin2, Timm23, Psma7, Cd63, Pck1, Dap, Mrps17, Capza1, Sugt1, Myadm, Ugt1a10, Snx6, Atox1, Lonp2, Ahcyl1, Cox7b, Slirp, Plg, Rpl22l1,
Arfgap2, Clic4, Anxa3, Uqcrc2, Rbbp7, Pah, Mpc2, Acsl5, Rps5, Rps19, Gsr, F11r, Sqstm1, Pdha1, Hmgcs1, Jund, Mdh2, Thbs1, Cnpy2, Tspan31, Morf4l1, Cox6c, Fkbp2, Slc25a15, Rbm3,
Tram1, Ube2r2, Uqcrh, Smdt1, Sf3b6, Ndufv3, Nudt4, Ap3s1, Ccl2, Psmc6, Arpc1b, Uox, Emp1, Anxa6, Cops6, Frrs1, Atp6v0b, Atp6v1d, Vamp8, Csnk1a1, Lmo4, F2, Etfdh, Ndufb3, Bckdhb,
Vdac3, Polr2l, Actr3, Hspa9, Rbbp4, App, Ywhah, Pepd, Timm17b, Pgm2, Chchd3, Psmb6, Ap3d1, Ndufa3, Fgb, Ldlr, Rpl5, Agt, Hmgn1, Zfand6, Hnrnpk, Sdhd, Hsd17b10, Lamp1, Serpinc1,
Psma5, Ndufa9, C3, Tbca, Gpx4, Qdpr, Apoh, Pnp, Rps6, Iars1, Arl5a, Naxe, Tgif1, Pcyox1, Gorasp2, Slc25a17, Ubb, Cavin3, Prkar1a, Mrpl35, Clptm1l, C12ORF57, Gars1, Rpl18, Cstb,
Lta4h, Fcf1, Sidt2, Mef2d, Pgk1, Apoc4, Amfr, Eif3c, Eci2, Rpl36, Ech1, Cpe, Serping1, Ywhag, Snx3, Tmem208, Lrrc59, Msn, Eif3m, Jtb, Arpc2, Cfi, Chd4, Marchf5, Ndufs3,
Itih3, Cyb5a, Sec11a, Bhmt2, Tat, Xbp1, Comt, Vkorc1, Rnf11, Lgals1, Rnf181, Drg1, Park7, Tmed7, Itm2b, Fam120a, Sult1a1, Romo1, Pawr, Brk1, Yipf5, Apcs, Ei24, Rac1, Trappc1,
Nars1, Dctn3, Ephx1, Orm1, Ndufa11, Baat, Ndufa5, Psmb3, Sfxn1, Spg21, Commd6, Ndufab1, H2ac6, H2bc4, Fah, Nop10, Rarres2, Mgst1, Uqcrb, Nsa2, Rps15a, Erh, Tomm7, Kdelr1, Tmem176a,
Wdr77, Rps11, F2r, Cd164, Ybx1, Wbp1l, Serp1, Hsp90b1, Ctsz, Pigq, Gabarapl1, Ddb1, Elavl1, Apoa5, Serpina10, Igfbp1, Cpt1a, Cnn3, Sec61b, Gjb2, Eng, Mrps34, Tmco1, Aass, Map7d1,
Snrpd2, Nfe2l2, Hspb8, Tspan12, Ddit4, Pcbd1, Micos10, Atp6v1g1, Rab18, Mtch2, Csde1, Sec61g, Psmd9, Myh9, Fdx1, Col4a1, Atp5if1, Hspe1, Slc39a4, Zfp36l1, Nckap1, Ppp2r5a, Grhpr, Slc35d1, Bud31,
Cp, F12, Ndufs5, Prdx3, Mrpl24, Rps17, Cps1, Pdia3, Tmem230, Actn4, Uqcr10, Tmed10, Rhoq, S100a6, Skic8, Hspa5, Ppp1cb, Ndufs2, Prmt1, C4bp, Pttg1ip, Ugdh, Atp5f1e, Akirin2, Sod1,
Acta2, Itgav, Atl2, Vti1b, Ctsl, St3gal5, Elob, Abcd3, Slc3a2, Ptges3, Arf4, Atp6v0e, Dscaml1

Down-regulated or lower (101):
- Cox7c (cytochrome c oxidase subunit 7C)
- Cdkn1a (cyclin dependent kinase inhibitor 1A)
- Cdo1 (cysteine dioxygenase 1, cytosolic)
- Eef1a1 (eukaryotic translation elongation factor 1 alpha 1)
- Fbp1 (fructose bisphosphatase 1)
- Ahsg (alpha-2-HS-glycoprotein)
- Rpl37a (ribosomal protein L37a)
- Apoa1 (apolipoprotein A-I)
- Cdc34 (cell division cycle 34)
- Lsr (lipolysis stimulated lipoprotein receptor)
- Tle5 (TLE family member 5, transcriptional modulator)
- Rps3 (ribosomal protein S3)
- Hsp90aa1 (heat shock protein 90, alpha (cytosolic), class A member 1)
- Tmsb10 (thymosin beta 10)
- Jup (junction plakoglobin)
- Pabpc1 (poly(A) binding protein, cytoplasmic 1)
- Fth1 (ferritin heavy polypeptide 1)
- Arpc4 (actin related protein 2/3 complex, subunit 4)
- Gapdh (glyceraldehyde-3-phosphate dehydrogenase)
- Ptms (parathymosin)
- Stip1 (stress-induced phosphoprotein 1)
- Cd99 (CD99 antigen)
- Rpl13 (ribosomal protein L13)
- MT2A
- Bri3 (brain protein I3)
- Gstm3 (glutathione S-transferase, mu 3)
- Cct7 (chaperonin containing TCP1 subunit 7)
- Selenbp1 (selenium binding protein 1)
- Hp (haptoglobin)
- Gstm1 (glutathione S-transferase, mu 1)
- Scp2 (sterol carrier protein 2, liver)
- Sprr1a (small proline-rich protein 1A)
- Prdx5 (peroxiredoxin 5)
- Sprr1b (small proline-rich protein 1B)
- Ppia (peptidylprolyl isomerase A)
- Apoa4 (apolipoprotein A-IV)
- Gnb2 (guanine nucleotide binding protein (G protein), beta 2)
- Apoe (apolipoprotein E)
- Tpt1 (tumor protein, translationally-controlled 1)
- Rbp4 (retinol binding protein 4, plasma)
- Uqcrq (ubiquinol-cytochrome c reductase, complex III subunit VII)
- Ptma (prothymosin alpha)
- Akr1a1 (aldo-keto reductase family 1, member A1)
- Rpl19 (ribosomal protein L19)
- Prdx6 (peroxiredoxin 6)
- Rps23 (ribosomal protein S23)
- Eef2 (eukaryotic translation elongation factor 2)
- Krt8 (keratin 8)
- Polr2k (polymerase (RNA) II (DNA directed) polypeptide K)
- Mbd1 (methyl-CpG binding domain protein 1)
- Rpl37 (ribosomal protein L37)
- Tuba1b (tubulin, alpha 1B)
- Stbd1 (starch binding domain 1)
- Vtn (vitronectin)
- Tmem259 (transmembrane protein 259)
- Atf5 (activating transcription factor 5)
- Tinagl1 (tubulointerstitial nephritis antigen-like 1)
- Prdx1 (peroxiredoxin 1)
- Rps2 (ribosomal protein S2)
- Lcn2 (lipocalin 2)
- Hnrnpl (heterogeneous nuclear ribonucleoprotein L)
- Bsg (basigin)
- Lrg1 (leucine-rich alpha-2-glycoprotein 1)
- Hspa8 (heat shock protein family A (Hsp70) member 8)
- Man2c1 (mannosidase, alpha, class 2C, member 1)
- Gstp1 (glutathione S-transferase, pi 1)
- Stard10 (StAR related lipid transfer domain containing 10)
- Trim28 (tripartite motif-containing 28)
- Ndufa13 (NADH:ubiquinone oxidoreductase subunit A13)
- Tuba1c (tubulin, alpha 1C)
- Dnaaf10 (dynein axonemal assembly factor 10)
- Mt3 (metallothionein 3)
- Rpl28 (ribosomal protein L28)
- Ppp1r14b (protein phosphatase 1, regulatory inhibitor subunit 14B)
- Hspd1 (heat shock protein 1 (chaperonin))
- Tpm1 (tropomyosin 1, alpha)
- Slc25a10 (solute carrier family 25 (mitochondrial carrier, dicarboxylate transporter), member 10)
- Vasp (vasodilator-stimulated phosphoprotein)
- Arhgdia (Rho GDP dissociation inhibitor alpha)
- Tspo (translocator protein)
- Arf1 (ARF GTPase 1)
- Swi5 (SWI5 recombination repair homolog (yeast))
- Gck (glucokinase)
- Hpx (hemopexin)
- Cebpb (CCAAT/enhancer binding protein beta)
- Dxo (decapping exoribonuclease)
- Cfl1 (cofilin 1, non-muscle)
- Cd24a (CD24a antigen)
- Tmsb4x (thymosin, beta 4, X chromosome)
- Pgam1 (phosphoglycerate mutase 1)
- Rack1 (receptor for activated C kinase 1)
- Rplp0 (ribosomal protein lateral stalk subunit P0)
- Bak1 (BCL2-antagonist/killer 1)
- Psmb2 (proteasome (prosome, macropain) subunit, beta type 2)
- Hsp90ab1 (heat shock protein 90 alpha (cytosolic), class B member 1)
- Alb (albumin)
- Adk (adenosine kinase)
- Fscn1 (fascin actin-bundling protein 1)
- H3f3b (H3.3 histone B)
- Rpl41 (ribosomal protein L41)
- Rpl21 (ribosomal protein L21)
